TNNC1
Homo sapiens, Harmonizome dataset LINCS L1000 CMAP CRISPR Knockout Consensus Signatures

troponin C type 1 (slow). Troponin is a central regulatory protein of striated muscle contraction, and together with tropomyosin, is located on the actin filament. Troponin consists of 3 subunits: TnI, which is the inhibitor of actomyosin ATPase; TnT, which contains the binding site for tropomyosin; and TnC, the protein encoded by this gene. The binding of calcium to TnC abolishes the inhibitory action of TnI, thus allowing the interaction of actin with myosin, the hydrolysis of ATP, and the generation of tension. Mutations in this gene are associated with cardiomyopathy dilated type 1Z. [provided by RefSeq, Oct 2008] (NCBI Entrez Gene Database, 7134)

Link: https://ncbi.nlm.nih.gov/gene/7134
Set type: gene perturbation
Association: gene-gene associations by differential expression of gene A following perturbation of gene B
Measurement: gene expression by L1000 assay

Increased expression (250):
HSPA1A, KRT14, CRYAB, EGR1, NIBAN1, PCNA, LTF, TPD52L1, FRS2, SYNM, SULT1C2, DKK1, FNDC3B, RCAN1, ATF3, IFI44L, TRIB3, SAMD9, KRT15, KLF2, HACD3, SLC38A1, PTER, SDC2, GADD45A,
AKR1C2, F13A1, CCN3, SPINK1, TGFBR3, NNT, TENT5A, USP6NL, HERC6, ISG20, HSPB8, S100A10, YBX3, MX1, BMP2, EMP1, AIM2, IFIT5, AKR1B10, FABP4, XPO7, KLF9, ZEB2, CFD, CXCL5,
BAG3, NRCAM, HERC5, ZNF281, FKBP11, PMAIP1, ELL2, MTUS1, MBNL2, UCHL1, MET, IFIT1, SERPINB2, IFIT3, ADM, ASNS, HSPA4L, SPTBN1, IL6ST, ABAT, PHACTR2, COL15A1, DSP, PSCA, XIC,
RTN4, SPRR3, UBA6, BAG2, TNFRSF21, ST3GAL5, OAS2, S100A8, EXOC5, ADAM10, ANKRD12, LGALS3BP, TIPARP, SNX7, BTF3P11, HIPK3, SUPV3L1, SERPINB5, JUNB, CD58, PON3, GABRP, POSTN, PRNP, GRAMD2B,
PLBD1, TDRD7, CA2, ADAMTS5, AZGP1, KRT13, GATM, LYST, HPGD, ZBTB35, SCRG1, JMJD6, SSX1, EGR2, KCTD9, DHRS2, GRK5, PAM, IGFBP6, CASP7, NT5E, BTG1, NPC1, POU2AF1, ABCA1,
KLF4, STC2, H1-0, DNAJB9, OXTR, OAS1, GLS, NIPBL, KIF14, GNAS, TRAF3IP2, TNFAIP8, PCDH9, GNA13, DNTT, OLFML2A, HSPA9, IL32, MAP1LC3B, PDE4DIP, ARHGEF12, HMOX1, SASH1, STK26, MEF2A,
TMPRSS11E, EML4, FAM13B, SGPP1, ALDH2, THBS2, SLIT2, SLC16A1, MYBPC1, REV3L, RSRC2, THSD7A, SERINC1, AKR1B1, DAPK1, PPL, TFPI, SYT11, ZC3H12A, ARID5B, DDIT3, HSPA2, LY6D, SOX10, PPP2R5E,
CALCOCO2, KPNA4, ABHD3, OAS3, DUSP5, IFNGR1, SMAD3, TM4SF4, PLIN1, DYNLL1, CHAC1, MYC, SORBS2, MFAP5, CDKN1A, ITGA6, CNOT7, ARAP2, RBMS1, AKR1C1, PLOD2, CHORDC1, TP63, NCAM1, ABHD4,
CHI3L2, CCL14, ME2, SENP6, HNMT, SLC25A46, ELANE, OASL, STOM, IL6, CIDEC, SMAD7, HSPA13, COCH, RAB8B, SPTAN1, SYNE3, TYMS, MAPK6, TCN1, DCK, FDX1, IGHMBP2, STIP1, MLLT11,
FADS3, P4HA2, HSPE1, FGF1, NRBF2, RIGI, CHIC2, PTBP3, NCOA3, RHOB, DUSP14, ECHDC1, DNM1L, LIG4, RDX, GABPA, ANXA5, HSPA5, AFF4, TSC22D2, YIPF5, CLIP1, ANXA10, SMAD4, XAF1

Decreased expression (250):
SCGB2A1, RPS4Y1, MEIS1, CXCL14, TFF3, SPON1, AKR7A2, SCGB1D2, SERPINB6, NNMT, CETN2, NSDHL, ARID4A, MUC16, MLPH, MDK, SLC44A4, ESR1, SCNN1A, SRGN, TMEM14B, IGFBP2, TUBA1A, LAMP5, ASRGL1,
NBL1, SNCA, HOPX, ZNF652, NXN, GALNT6, SFTPD, DEGS1, THBS1, PRKCQ, MICAL2, FASN, THY1, NPTX2, BIRC5, PLAT, CCNB2, DLK1, MAP2K6, EIF2AK2, RNASE1, CEACAM5, SERPINA1, CHST1, NVL,
C7, FBXO21, ZNF185, CHN2, NRGN, FJX1, PTDSS1, DDHD2, NR2F6, FDPS, DNAJC12, GRB7, NINJ2, RGCC, GJA1, COL10A1, NUP85, PCCA, NR2F1, LRRC17, GSTO1, PITPNC1, OLFM1, SLC34A2, DCXR,
ZNF395, ARHGAP29, SV2A, ZFP36L1, CPB1, HOXB2, S100A14, STK10, TRIB2, NTS, MSLN, ICMT, RGS10, APOC2, TCF21, GGCT, PHF20, PDLIM3, IMPDH2, SNHG32, NEFH, MT1G, RPL10, TMEM14A, GREB1,
ARNT2, PCK1, EPCAM, MSMO1, CYBRD1, MYH10, BGN, POLD2, EMX2, COL4A5, TEAD4, MOAP1, MT1E, DCTPP1, LAPTM4B, SPARCL1, BPIFA1, SLC16A6, CDH1, CELSR1, CLU, CAMK2N1, EIF5A, LSM4, C1orf115,
CLDN3, FABP1, LGALS1, ICAM2, CUTA, CDKN1B, TMT1A, HOXB6, SCGB2A2, NPIPB3, LOXL1, TYROBP, COG2, RPA3, FKBP4, PDGFRA, CST1, CASP2, ITGAE, PCSK1, DMBT1, CHST15, TNNT1, WFDC2, ALCAM,
ASB13, ZMYM3, CDS1, FXYD6, PAEP, SLC39A8, EIF4E2, NONO, RPIA, FBL, SERPINE2, P4HA1, GTF3A, GJB1, EPHB2, ANXA6, KLHL23, GCAT, NPY1R, ZMYM2, LEFTY1, OXA1L, APOC1, TADA2A, RNASEH2A,
RARRES1, UTP14A, AKR7A3, RAI2, SYT1, RNASE6, HMGB3, HADHA, EDNRA, CD300A, ECI2, RPA2, AGPAT1, POFUT1, KAZN, TAPBP, APEX1, HILPDA, ARL3, COL18A1, PTPRN2, PAPSS2, WT1, CLCA1, TOX3,
YTHDF1, GMPR, MIPEP, FOXA1, WNT5A, CYP2B6, CDC42EP3, F2R, SNX6, CELSR2, CPS1, SLC2A4RG, HOXB5, NME4, TFR2, PPP2R5A, AGR2, DNAJC15, BPHL, ESM1, SERPINF1, CERK, SIVA1, HMGN4, BACE2,
SCGB1A1, SYBU, ENC1, FGFR2, PGLS, CLEC7A, EHF, NQO2, GBA3, DHCR24, CTBP2, UCP2, SLC22A4, PARP2, EMD, ERLIN2, SLC25A11, CXCL9, SLC6A8, GALC, MRPL57, AP3M2, TDP2, ELOVL6, RNF43
